Organism: Rattus norvegicus
Source: Enrichr library DrugMatrix
Set type: genes differentially expressed in rat or human cells and tissues after a compound
Resource: https://ntp.niehs.nih.gov/drugmatrix/

Up-regulated or higher (285):
Orm1, Fcna, Plrg1, Prg2, Lrba, Swi5, Cdc25b, Rheb, Acta2, Cenatac, Urah, Cxcl10, Cope, Capn15, Dek, Smad5, Lck, Rai14, Pcmtd2, Psme1, Srm, Coa5, Or7a38e, Gss, Idh3g,
Fbxl5, Bin1, Alb, Txnip, S100a9, Rps6, Smpd1, Lamtor1, Psmb9, Psma2, Esf1, Dusp2, Tmem223, Plac8, Dazap1, Mesd, Foxn3, Ddx6, Top1, Psmc2, Ifrd2, Ptprc, Cdipt, C1h11orf58, Nudt21,
Cyp1a1, Vps51, Rad23b, Ccz1, Sdhd, Acp5, Ccdc47, Atp1a3, Fech, Xpo7, Gldc, Isca1, Kansl2, Ccl5, Phlda3, Tubb5, Tnf, C1qa, Cd63, Sptbn1, Ifit1, Psmd11, Nherf1, C1qc, Fuca1,
Pld2, S100b, Faap24, Akap4, Comt, Etf1, C1qb, Itgb2, Ddx24, Vcam1, Sparc, Itm2c, Rps15, Cd48, Ets1, Rps19, Fcnb, Kmt2b, Copb2, Rnf10, RGD1561181, Capg, Prf1, Puf60, Jak3,
Npc2, Pdia3, Smco4, Slc7a7, Sert1, Fos, Rab11a, Tmcc2, LOC641523, Col4a1, Med1, Eif5, Srsf5, Ppp1r18, Trim28, Grn, Erp29, Tmed10, Adam10, Sar1b, Lage3, Mtrf1l, Gdi2, Khk, Thpol1,
Atp5mc2, Pfdn5, Rack1, Ppp4r3a, Snx3, Clec4a3, Mmp2, Selenow, Rpl39, Taldo1, Furin, Tln1, Nop53, Popdc2, Ppm1f, Dapk1, Pnrc2, Lsp1, Stmp1, Cmpk1, Zeb1, Serpina3m, Flna, Rps20, Tmbim6,
Ibsp, Leng9, Psmc4, Arhgdib, Atp5pb, Mapk14, Prkar2a, Cdc42, Ndel1, Slc7a9, Ubqln4, Oxa1l, Kel, Ggh, Rhoc, Npm1, Tns1, Akr1a1, Bzw1, Mdh2, Lamp1, Lrg1, Adra1b, Rraga, Mbd3,
Gypc, Rps11, Mrpl17, Dohh, Inhbe, Itgb1bp1, Gpnmb, Mfge8, Atp5f1c, Ep300, Ostf1, Abtb2, Glmp, Rasa3, Zfx, Pilrb2l2, Canx, Hfe, C9h2orf69, Hspe1, Dstn, Gga3, Hmox1, Rpl23, Rps17,
Cd36, Wbp2, Bsg, Supt16h, Hmgb2, Tln2, Cyb561a3, Acyp1, Ypel3, Rpl10a, Rfc1, Cd44, Zfp410, LOC100125365, Foxa3, Sars1, B3gnt7, Vps29, Tpm4, Cxcl12, Slpi, Rhog, Cp, P4hb, Dock8,
Psmb3, Hspa5, Anapc5, Fermt3, Vim, Dhrs1, Rgr, Pttg1ip, Calm2, Nedd4, Rab8b, Alox15, Ercc3, Prdx1, Ndufb11, Psma6, Nxt1, Numb, Cycs, Rrp7a, Iqgap3, Pdia4, Nptxr, Exoc3l4, Snw1,
Gatad2b, Hmga2, Pcna, Pkd2, Pola2, Jun, Hp, Gda, Sub1, Id3, Hipk1, Eif4a1, Timm23, Eef1g, RT1-Da, Gc, Thada, Fzd5, Peli1, Ly86, Myh9, Bach1, Mat2b, Prpsap2, Ttyh3,
Srgn, Prdx2, Bpgm, Cd53, Atp5mc3, Pip5k1c, Gpha2, Rpl10, Ctss, Phospho1

Down-regulated or lower (315):
Cops4, Vps72, Sugp2, Btf3, Urod, Mrps5, Hnrnpm, Slc38a2, Hcfc1r1, Sdcbp, Snrpb, Tcf19, Jchain, Tmem256, Tlnrd1, Ccnt2, Luc7l2, Bud31, Ddx54, Notch2, Yju2b, Adgre5, Pgap6, Hp1bp3, Rpl12,
Rita1, Ppp1cb, Nme2, Ptp4a3, Rpl6, Glul, Haus4, Ca2, Slc30a9, Marchf6, Arhgef18, Rps8, Pecr, Churc1, Cndp1, Il16, Usp33, Guk1, Vps36, Cbfb, Ndufa5, Ybx3, Psmb10, Tfrc, Gpbp1,
Mki67, Rere, Ankrd10, Prph, Fam117a, Trappc13, Cops2, Hk1, Tyrobp, LOC690109, Akap17a, Memo1, Baz1b, C1h9orf40, Mta2, Dhx38, Tagln2, Cd2bp2, Lsm5, Pgam1, Cnp, Dnajc9, Rbm3, Stap1, Arf4,
Prkd3, Ccdc28a, Lypla2, Kcnn4, Diaph1, Cxxc5, Sfpq, Tsc22d4, Bnip3l, Mmp14, St3gal6, Fam120a, Minpp1, Hmgn1, Mif, Lyz2, Hnrnpa1, Dalrd3, Syvn1, Psma4, Man1a1, Ctsh, Rnps1, Wdr1, Mrpl16,
Cd74, Casp2, Glod5, H2az2, Vdac3, Ranbp9, Usp18, Ankmy2, Fbl, Nup93, Dync1i2, Cdc50a, Htra1, Tcf7, Fundc1, Selenof, Cdca4, Ceacam9, Pdcd6, Laptm5, Bst1, Efr3a, Zfp644, Septin1, Cln8,
Rpl21, Ghdc, Ran, Tubb4b, Rab5if, Hrg, Acd, Ndufa3, Gmfg, Ahcy, Dyrk2, Aqr, Cdk11bl1, Ccl6, Fmnl3, Tardbp, Ewsr1, Tceal8, Arrb2, Zfp36l2, Clk4, Irf7, Kifc1, Sh3bgrl3, Larp4b,
Zfp598, Fth1, Ptpn11, Cops6, Mphosph8, Snx2, Shmt2, Prkra, Ece1, Vdr, Gstp1, Azi2, Ctla2a, HIAT1, Rbis, Sirt7, Fcmr, Mcm5, Atg12, Rps7-ps20, Txn1, Mxd4, Samd9, Sf3b2, Cks2,
C1qbp, Park7, Atp5f1a, Clk3, Clta, Ubl3, Otud4, Mybl2, Psme2, Zup1, Myo9b, Katnbl1, Alad, Hif1a, Cic, Zfand6, Usp5, Atp6v0b, Pfdn2, Ip6k1, Baat, Mrpl41, Nek9, Ciao2b, Gsta2,
Sik1, Cggbp1, Pacc1, Serbp1, Psmb4, Tmem134, Pde4b, Hmbs, Cltc, LOC366772, Tacr1, Abi1, Kmt2c, Rapsn, Marcks, Tm9sf4, Jmjd1c, Rnase4, Tpt1, Hnrnpk, Prex1, Kpna3, Uba2, Akt2, Aif1,
Ikzf5, Triobp, Pabir1, Cdv3l1, Ube2j2, Nfib, Cib1, Timm10, Rpsa, Mrps23, Mutyh, Polr1h, Skap2, Oas1k, Mier1, Chordc1, Ptpn6, Pygo2, Rnasek, Sorbs1, Ppp1r9b, Vamp4, Abhd8, Il18, Snrpel1,
Pcbp1, Rps3a, Rfx1, Brd7, Morc3, Shisa5, Hmgn3, Son, Ctbp1, Uqcrh, Psmd2, Vdac2, Cnot10, Ucp2, Runx1, Rbbp7, Nlgn2, Zfp638, Ankrd13c, Reck, Pacsin2, Erap1, Stmn1, Arl5c, Ptpa,
Brk1, Zfc3h1, Msrb1, Uhrf2, Lamtor2, Chchd3, Rpl29, Tdrd7, Mllt6, Ptpn18, Tuba1b, Prr13, Tap1, Stard7, Cblb, Nup210, Lcp1, Rnpc3, Tspan3, Acsl4, Clcn1, Rps5, Serpini2, Anp32e, Pon2,
Bzw2, Ypel4, Eef1b2, Tmem14c, Ppp2cb, Kgd4, Vamp2, Pan3, Smap2, Rpl32, Rsad2, Cdk19, Zc3h15-ps3, Il2rg, Chmp5

Set: Doxorubicin-0.65 mg/kg in Saline-Rat-Spleen-1d
